# haloperidol-983

Organism: Homo sapiens
Source: Harmonizome dataset CMAP Signatures of Differentially Expressed Genes for Small Molecules
Set type: small molecule perturbation
Association: gene-small molecule associations by differential expression of gene following small molecule perturbation
Measurement: gene expression by microarray

Increased expression (99):
ADAM22, AFDN, AHNAK2, ALCAM, ALOX15, ARVCF, B4GALT1, BMP5, BMP6, CD22, CDK13, COPA, CSHL1, CTSK, DSPP, DYNC1LI2, EPS8L1, F11R, FSCN1, G3BP2, GPR37L1, HFE, HLA-DRB6, HLF, HMGCS1,
HNRNPU, HRH4, HTR1E, IFNA14, INPP5B, KLHL24, KLHL29, LIMCH1, LPIN1, LPP, MAGOH2P, MAPK7, MAX, MED16, MMP16, MPP2, MYO10, NDST1, NFKBIL1, NIPAL2, NKX3-2, NOL12, NR4A1, NRSN2, OGFOD2,
OSBP2, PARD6B, PHF3, PIN4, PITX2, PKD2L2, PLA2G3, PMS2P2, PPFIA3, PPM1F, PRDX2, PVR, RAB11B, RAB3IL1, RAB6A, RANBP3, RDH11, RGL1, RHOBTB2, RMND5A, RNF43, RPL10, RYR2, SCD, SFTPB,
SKP2, SLC5A5, SLCO1B1, SMPD1, SNCA, SOS2, SOX12, TAF9B, TBXA2R, TMT1A, TNFSF9, TRIM2, TSC22D3, UPK3A, UPK3B, UPP1, USP27X, UTY, VAMP2, VEGFA, VGF, ZNF141, ZNF280A, ZNF552

Decreased expression (99):
CRYBB2P1, ZNF226, PIP5K1C, LRIG2, ARL15, SUV39H1, BTBD2, SCMH1, RHPN1-AS1, PLEK2, RWDD3, MCC, FOXRED2, PLA2G15, OTUB2, CCDC85C, KCNMB3, RNF19B, AHCTF1, ABCC6, PGAP1, ZBTB48, GUCY1B2, IRF7, NAGPA,
ESRP2, MTHFSD, AFF4, ARHGEF17, GNL3LP1, UBQLN4, KRT8P12, CIDEC, RPRM, LRRC8E, ZNF432, NABP2, ZNF510, ZNF276, YJU2B, MAPK12, PRODH, PLCXD1, IGFBP2, SLC46A3, DRAP1, RPH3AL, ZNF35, MAPKBP1, HYI,
TOLLIP, ALKBH4, PPAN, ZNF280D, CEBPA, CCNT1, F8, MAP1S, ANKRD36, MTERF1, ROBO1, DGKE, EMD, MAP3K6, CHMP7, REPS2, CCDC68, IFT70A, CNKSR1, QDPR, TRABD, PODXL2, ZNF767P, ZKSCAN3, ZSCAN26,
CRELD2, EAF2, PYCR3, PACS2, PDZRN3, HAUS2, NECTIN3, CIAO3, NR1H3, ENTPD7, FBXL4, BAK1, CASP3, LYPLA2P1, NKAIN1, CENPQ, DPH2, ADRA2C, FICD, STBD1, GAREM1, PACSIN3, TESK1, TDRD1
